Organism: Homo sapiens
Source: Harmonizome dataset NIBR DRUG-seq U2OS MoA Box Gene Expression Profiles
Set type: drug perturbation
Association: gene-drug perturbation associations by differential expression of gene following drug perturbation
Measurement: gene expression by RNA-seq

Increased expression (2):
PPDPF, RPL31

Decreased expression (2):
EMC10, PLXNB1

Set: AB-11-MO96_0.01uM
Dose=0.01uM, 3-Chloro-6-piperazin-1-yl-11H-dibenzo[b,e]azepine, Dopamine D2 Agonists;Muscarinic M1 Agonists;5-HT2A Inverse Agonists targeting CHRM1, DRD2, HTR2A (Novartis, 11289917)
Link: https://pubchem.ncbi.nlm.nih.gov/compound/11289917
